Organism: Homo sapiens
Source: Harmonizome dataset NIBR DRUG-seq U2OS MoA Box Gene Expression Profiles
Set type: drug perturbation
Association: gene-drug perturbation associations by differential expression of gene following drug perturbation
Measurement: gene expression by RNA-seq

Increased expression (11):
- GAPDH (glyceraldehyde-3-phosphate dehydrogenase)
- FAM110A (family with sequence similarity 110 member A)
- OAZ1 (ornithine decarboxylase antizyme 1)
- RPS16 (ribosomal protein S16)
- RPS18 (ribosomal protein S18)
- CHGA (chromogranin A)
- GCNA (germ cell nuclear acidic peptidase)
- RPS11 (ribosomal protein S11)
- TPO (thyroid peroxidase)
- RPL18A (ribosomal protein L18a)
- UBC (ubiquitin C)

Set: BE-61-OB65_10uM
Dose=10uM, 2-(Pyridin-4-Ylmethylamino)-~{n}-[3-(Trifluoromethyl)phenyl]benzamide, Angiogenesis Inhibitors;VEGFR-2 (FLK-1/KDR) Inhibitors;VEGFR-3 (FLT4) Inhibitors;Inhibitors of Signal Transduction Pathways targeting FLT4, KDR (Novartis, 6398883)
Link: https://pubchem.ncbi.nlm.nih.gov/compound/6398883
